# Hydralazine-280 mg/kg in Water-Rat-Heart-3d

Organism: Rattus norvegicus
Source: Enrichr library DrugMatrix
Set type: genes differentially expressed in rat or human cells and tissues after a compound
Resource: https://ntp.niehs.nih.gov/drugmatrix/

Up-regulated or higher (287):
Dram2, Ube2j2, Trim63, Tmem65, Arl2bp, Rnf114, Lsm14a, Hdac5, Nploc4, Fos, Hprt1, Pyroxd2, Hmgn3, Stmp1, Rgs2, Ghr, Rab24, Sik1, Sert1, Rfx7, Pnrc1, Tcp11l2, Gem, Decr1, Acadl,
Penk, Ndufa10l1, Srsf5, Cpeb4, Tmod1, Clic2, Plekhf1, Pdk1, Inha, LOC100125365, Dlc1, Psme4, Gstp1, Ube2b, Pbld1, Mfn2, Bnip3l, Spry1, Rbbp6, Tmcc2, Enc1, Kdelr1, Cox10, Rps8, Ddc,
Pkig, Cyp2e1, Lypla2, Abra, Pnpla2, Ece1, Ndufb8, Hrc, Tjp1, Nnt, Dcn, Cebpd, Glod5, Ackr3, Rab11fip5, Junb, Ldaf1, Timp4, Mylk3, Kat2b, Pdlim3, LOC494529, Sdhb, Gpihbp1, Fam107a,
Glul, Sec31a, Ccl6, Rtl8a, Bckdhb, Nr0b2, Plxnb1, Psmd2, Calm3, Cnppd1, Tmem38a, Tsen34, Mavs, Pmp22, Ramp2, Plcd1, Efr3a, Commd8, Rhoa, Tmem204, Zfand6, Ndufb11, Irx4, Cpt1b, Mgp,
Slc7a6, Acadvl, Rpl23, Mmrn2, Pigu, Ier2, Eif4ebp1, Bpgm, Ankmy2, Vdac2, Aldh6a1, Prickle1, Acat1, Nsmaf, Pola2, Coq10a, Pde4dip, Txnip, Cisd1, Arl8b, Cert1, Tmem50a, Zfp36, Klc1, Ctsh,
Id1, Tle5, Serping1, Ubl3, Maf1, Gbe1, Selenop, Reck, Med25, Trim72, Tpm2, Gpc1, Cul3, Ccdc47, Ciapin1, Sptbn1, Ptpn11, Rhot1, Rere, Cdkn1a, Ypel3, Gpx3, Tspan3, Coq7, Tor1aip1,
Zfp36l2, Jun, Ephx2, Fmo1, Cdv3l1, Fcgrt, Nrbp2, Tmem126a, Sulf2, Cops4, Larp4b, Bzw2, Gpcpd1, Adprhl1, Nexn, Kank1, Eln, S100a4, Lrg1, Ccni, Bag3, Stard7, Vegfa, Sparcl1, Kcnj8,
Puf60, Mybpc3, Rraga, Id3, Dusp5, Cav1, Adamts1, Pmvk, Alas2, Fsaf1, Rrad, Depp1, Glce, Msl1, Btg2, Cep85, Laptm4b, Wbp2, Ttc1, Immt, Prodh1, Aoc3, HIAT1, Rab11a, Cd36,
Dpp7, Agl, Kgd4, Ccng1, Ip6k1, Rbm3, Mfap5, Anp32a, Hbs1l, Sorbs1, Atp1b1, Ndufaf8, Resf1, Ptgr1, Tsc22d3, Pttg1ip, Bri3, Cyp4b1, Zfp36l1, C13h1orf115, Npy, Clk4, Ddi2, Ppp1r3c, Ybx3,
Marchf6, Htra3, Ndufa5, Slc6a8, Atp6v0b, Cd63, Gja1, Slc2a4, Cavin3, Tob2, Ptp4a3, Sf3b2, Itga7, Mier1, Pan3, Tns1, Plat, Pi16, Klf4, Snx33, Ctsf, Sult1a1, Oas1k, Atp5mc3, Slu7,
Hmga2, Atp5f1c, Scn7a, Klf9, Rnf10, Ivns1abp, Ctnnal1, Lrp1, Ctdsp1, Ivd, Fhl1, Fundc1, Dab2ip, Ltbp4, Sumo3, Poglut3, H1f0, Klf6, LOC120101643, Cops9, Ankrd10, Stag1, Anp32e, Rnase4, Per1,
Dsp, Tcea3, Lzts2, Prr14, Rgs5, Use1, Nap1l4, Npm1, Gpnmb, Gda, Fbln2, Slc38a2

Down-regulated or lower (313):
Acaa2, Acadm, Acads, Acot13, Acta1, Acta2, Actn2, Adora3, Auh, Ak3, Akr1b1, Akt1, Alas1, Alb, Ap1s2, Apln, Apoo, Aqp7, Atp5f1a, Atp5f1d, Atp5mc1, Atp5mc2, Atp5mf, Atp5pb, Atp5po,
Atp6v1a, Banf1, Bola3, Bsg, C1qbp, Calm2, Casq1, Casq2, Ccnd2, Cd74, Cdc42, Cfl1, Chordc1, Chpt1, Chst10, Cidea, Ckm, Clu, Col4a1, Col6a1, Col6a3, Comt, Cope, Copz1, Coq3,
Cox17, Cox5a, Cox7b, Cpd, Cpt2, Crat, Cryab, Cs, Csde1, Csrp3, Ctbp1, Cycs, Ddx6, Dmac2, Dnlz, Doc2g, Dot1l, Dph3, Dstn, Dusp3, Dynll1, Dyrk2, Echs1, Eci3, Eef1b2,
Eef1g, Eef2, Egln3, Ehd4, Eif2s2, Eif4a1, Eif4e2, Faap24, Fabp4, Fahd2a, Fam111a, Fam162a, Fbxw5, Fh, Fhl2, Fkbp1a, Fmc1, Fth1, Gadd45a, Gdi2, Gfm1, Ghdc, Guk1, Habp4, Hacd1,
Hadh, Hadhb, Hcfc1r1, Hddc3, Hibadh, Higd2a, Hikeshi, Hk1, Hopx, Hrg, Hsbp1, Hsd17b10, Hspa5, Hspa8, Hspb6, Hspb8, Hspe1, Ibsp, Idh3a, Igfbp5, Il2rg, Inhbe, Inpp5a, Ints14, Iqsec2,
Itgb1, Itgb1bp2, Klhl41, Lage3, Lamtor4, Ldb3, Ldha, Ldhal1, Ldhb, Lgals1, Lgals3bp, Lmcd1, LOC100910973, Lrpprc, Ltap1, Macrod1, Manf, Mcrip2, Me1, Mgat3, Mlip, Mlycd, Mmp14, Mpc1, Mrpl11,
Mrpl15, Mrpl18, Mrpl27, Mrpl4, Mrpl45, Mrps14, Mrps15, Mrps16, Mrps18b, Mrps23, Mrps28, Mrps9, Mtus1, Mxd4, Myadm, Myl3, Ndrg4, Ndufa3, Ndufb10, Ndufb5, Ndufb7, Ndufs2, Ndufs6, Ndufv2, Nedd8,
Nid2, Nit2, Nlgn2, Nptxr, Nrep, Nudt4, Odc1, Ola1, P4hb, Pabir1, Park7, Pcca, Pccb, Pdia3, Pdlim1, Pdp1, Pecr, Pgam1, Pgap6, Pgk1, Pgm1, Phospho1, Pitpnb, Pklr, Pkp2,
Plec, Pln, Plpp3, Plpp7, Plxnd1, Pmm2, Polr2f, Ppa1, Ppif, Ppp1r18, Ppp2r1b, Prc1, Prdx1, Prdx2, Prpf6, Prph, Psma2, Psma4, Psmb3, Psmb7, Psme1, Pts, Pxdn, Qki, Rab5if,
Rabl6, Rack1, Raly, Ran, Rangrf, Rcan2, Retsat, Rnf7, Rnps1, Rpl10, Rpl10a, Rpl29, Rpl32, Rpl39, Rpl6, Rps10, Rps11, Rps17, Rps19, Rps3a, Rps6, Rpsa, Rrp7a, RT1-Da, Rxrg,
Samm50, Sar1b, Schip1, Scn1b, Scp2, Sdhd, Selenof, Selenow, Septin2, Serf2, Serpinh1, Sh3bgr, Shank3, Slain2, Slc16a1, Slc25a3, Slc25a4, Slc35f5, Slc4a1ap, Sln, Slpi, Smad5, Smap2, Smpd1, Smyd2,
Snapin, Snw1, Sod1, Spink8, Stau2, Sub1, Suclg1, Tbca, Tcp1, Tfrc, Tgm2, Tie1, Timm10, Timm17a, Timm21, Timm23, Tln1, Tmem14c, Tnfrsf12a, Tnni3, Tnni3k, Tpm1, Tpm4, Tsc22d1, Tsc22d4,
Tuba1b, Tubb5, Txn1, Ugp2, Unc119, Uqcrc2, Uqcrh, Uso1, Vegfb, Vps25, Wdr83os, Wsb2, Ybx1
